Organism: Homo sapiens
Source: Harmonizome dataset NIBR DRUG-seq U2OS MoA Box Gene Expression Profiles
Set type: drug perturbation
Association: gene-drug perturbation associations by differential expression of gene following drug perturbation
Measurement: gene expression by RNA-seq

Increased expression (5):
RPL37 FKBP1A MYL6 CYP4F2 RPS5

Decreased expression (4):
G3BP1, SPRYD4, EID2, TRNP1

Gene set: AB-11-QV43_10uM
Dose=10uM, N-[4-(2-aminopropan-2-yl)phenyl]-8-ethoxy-7-methoxy-2-oxochromene-3-carboxamide, S1PR1 agonist targeting S1PR1 (Novartis, 46184240)
Link: https://pubchem.ncbi.nlm.nih.gov/compound/46184240
